# Plasmodium falciparum_human_CD34+ hematopoietic stem cells_GDS4558_microbe:210

Organism: Homo sapiens
Source: Enrichr library Microbe Perturbations from GEO
Set type: genes differentially expressed after infection
Resource: http://www.ncbi.nlm.nih.gov/geo/

Up-regulated or higher (343):
PYCR2, CMC2, PTTG1, GMNN, POMP, GAR1, COX7A2L, BRD2, MID1IP1, GADD45A, PSMG3, SON, HMBS, MCM7, EIF4G2, PIM2, MMD, RFC4, NOP10, H2AC19, GSTO1, MCM2, SLC25A3, XPO6, C1D,
TUBB3, SRSF5, AUP1, MMADHC, PSMD1, BTG3, MT-ND2, NOP58, H2AZ1, YOD1, GNG5, MT-ND3, NDUFB9, YTHDF2, SLC30A1, MRPL32, SLC2A1, WASH2P, ARL6IP1, HNRNPH3, ZNF367, MT-CO1, KLF1, CFL1, MORF4L1,
MXI1, PSMD14, PHF5A, FEN1, UBE2C, TSPAN13, FAM117A, MRPS17, H2AX, PSMD6, PCBP1, HNRNPA1, RIMS1, HSPA1A, RACGAP1, NUMBL, COX5A, TCF7, CDC20, JUN, PTMA, CA2, ZNF706, AEN, EIF4A3,
PTGES3, MELK, TIMM23, UQCRFS1, MALSU1, STAM, DDX21, NDC80, CRLF3, ARF4, MTCH1, TP53BP2, XIST, DRG1, UBE2T, RPS26, SUMO2, LAPTM4A, GCLM, GYPC, GATA1, MRPS24, UBAC1, HMGB1, TUBA1C,
TRIM28, RPL9, NDUFAB1, EIF2S2, CCNB1, RAB5IF, TXNIP, CENPU, WASH3P, TRMT5, PSMD12, HMGN2, KPNA2, PLIN2, IER5, CALM2, NMI, PUM1, LOC728825, POP7, HNRNPH1, SNRPG, DPM1, CYCS, ASF1A,
HEBP1, PSMB4, SAT1, FHDC1, ZFP36, CCT2, SRXN1, RHOA, MRFAP1, DKC1, MORF4L2, MAD2L1, UBE2D3, EIF4H, TMEM70, TTC32, KCNH2, COA6, PRC1, GCNT2, HJURP, SLC25A37, TMA7, ACTG1, RFESD,
PSMB1, HES6, PSMA3, DHX15, EIF1B, PDCD10, DDB2, DDIT4, CCNA2, TXN, ARRDC4, NUSAP1, IER2, CD58, NEAT1, USP1, SNRPB, PSMA4, CHST2, FAM13A, GYPA, RAN, MTHFD2, SLIRP, MALAT1,
PBK, PCF11, RBX1, H3-3B, HNRNPH2, EGR1, CKS2, CWC15, KHDC4, TUBG1, KIT, GDF15, MINPP1, ZNF451, KCNN4, EPB42, AKR1C3, DEK, TRA2B, FERMT3, FTL, NAA50, GTF2B, MIR22HG, DNMT1,
MRPL27, EXOSC9, SRGN, LBH, VDAC2, NFE2, ELOC, TOMM5, SELENOK, GLRX, EIF3D, RPL36AL, TUBB4B, MKNK2, YWHAG, UBE2S, CDCA5, HNRNPK, EIF1, PSMA6, BLOC1S2, HDGF, REXO2, SFPQ, TAL1,
TPRKB, DBF4, CAPZA1, VBP1, SRP9, VDAC3, TMBIM1, NDUFA6, MT-CO2, RPS27L, ANP32B, WASHC1, SLBP, RHAG, BUB1B, MAFG, HSPA8, FHL2, SF3B4, SNRPF, LMO2, SPTA1, PPP1R15A, H1-0, CPOX,
MIR1244-3, POLR2H, ATP6V0B, CXXC5, TBPL1, NUP37, ERH, EMC6, PSMC2, NACA4P, DDX5, RRM2, HEMGN, CYC1, NORAD, PIM1, RSRP1, DNTTIP2, DYNLL1, TXNL1, UBA2, ORC6, MCM5, RSRC2, UBC,
KRT10, ACTB, RRAGA, CDK1, CYTOR, PNRC2, MORC3, NUCLEOLIN, PSMC6, PFDN2, TAF9, KARS1, ATF4, TANGO2, SRSF2, NPIPB5, CCNH, NDUFV2, HNRNPAB, MIR4435-2HG, DNAJC9, CDCA8, HMGB2, ZWINT, RNPS1,
RNF139-DT, EIF4A1, FAM53C, SRP19, MAT2A, MRPL36, LUC7L3, ARRDC3, DUSP1, ERMAP, RUMY4, MRPL47, AURKA, U2AF1, STMP1, RAD51AP1, PSMA2, H2BC12, WDR82, FBXO5, H3P6, KLF10, CNBP, CKS1B, MT-ND4,
SLC4A1, AMMECR1, POLE2, C11ORF48, GLRX5, TRIAP1, RAD21, PCNA, JUND, SEC61G, SDHA, APOL3, WSB1, NONO, NPM1, PSMA1, SNHG1, PPP1CC

Down-regulated or lower (257):
AARS1, ACTR10, ADCK1, ADIPOR1, ALAS2, ALDOA, AP2B1, AP2S1, ARRDC2, ASAH1, ASH2L, ATG14, ATP5F1E, ATP5MG, ATP5PD, ATP5PF, ATP6AP2, BAG1, BEX1, BNIP3L, BPGM, CCDC28A, CCNDBP1, CCNI, CCS,
CD36, CD99, CDH1, CETN2, CHCHD2, CHMP2A, CLIC2, CMPK2, COX5B, COX6C, COX7A2, COXFA4, CR1L, CREG1, CSDE1, CTSB, CTSL, CYB5R3, CYSTM1, DCAF12, DCTN3, DCXR, DDB1, DECR1, DENND4A,
DHFR, EEF1A1, EEF1B2, EEF1G, EIF1AY, EIF3CL, EIF3K, ENOSF1, FBL, FBXO9, FDFT1, FIS1, GABARAP, GABARAPL2, GAPDH, GCLC, GNAS, GPCPD1, GPX1, H4C3, HAUS4, HBA1, HBB, HBD, HBG2,
HBM, HINT2, HK1, HMGN3, HMMR, IARS1, ID2B, ISCU, JAZF1, KAT2B, KDM5D, KEL, KIR2DL5A, KIR2DS5, KLHDC8A, LDHA, LDHB, LOC155060, LOC440028, LPIN2, MAN1A1, MARCHF2, MCUR1, MFSD1, MICAL2,
MIMS2, MKRN1, MSMO1, MT2A, MYH10, MYL4, MYL6, MZT2A, NAP1L1, NDUFA1, NDUFA13, NDUFA3, NDUFB11, NINJ2, NIPSNAP3A, NME4, NOP53, NPC2, NPL, NSA2, OAT, OAZ1, OIT3, OST4, OVOS2P,
PABIR2, PFDN5, PNRC1, PPDPF, PRDX1, PRDX2, PRDX5, PRDX6, PRKAR2B, PSAP, PSMG2, QARS, RAB13, RAB6A, RAB6B, RACK1, RHCE, RIOK3, RNF11, RNF123, ROMO1, RPA3, RPIA, RPL10A, RPL11,
RPL12, RPL13, RPL13A, RPL13AP6, RPL14, RPL18AP3, RPL19, RPL21, RPL22, RPL23, RPL23A, RPL26, RPL27, RPL28, RPL29, RPL3, RPL30, RPL31, RPL32, RPL36, RPL36A, RPL37A, RPL38, RPL39, RPL4,
RPL41, RPL5, RPL7A, RPL8, RPLP0, RPLP0P6, RPLP1, RPLP2, RPS11, RPS12, RPS13, RPS14, RPS14P3, RPS15, RPS16, RPS17, RPS18, RPS19, RPS2, RPS20, RPS21, RPS23, RPS24, RPS27, RPS3,
RPS3A, RPS4X, RPS4Y1, RPS5, RPS6, RPS9, RPSA, S100A10, S100A4, S100A6, SCP2, SEC31B, SELENBP1, SH3BGRL, SH3BGRL3, SLC25A39, SLC25A6, SMIM1, SNCA, SND1, SNRPD2, SNX3, SSR4, ST13, STRADB,
STX17-AS1, SYNE3, TBCEL, TENT5C, TMCC2, TMEM230, TMOD1, TMSB4X, TNXB, TOMM7, TPP1, TPT1, TRAK2, TRIM58, TSPAN5, TSPO, TSPO2, TUBA1A, UBA52, UBB, UCP2, UFC1, UQCRH, UQCRQ, UXT,
WASHC2C, WDR26, WWC3, XPO7, YBX3, YWHAB, ZNF23

Study: GDS4558
